TTYH1
Homo sapiens, Harmonizome dataset CM4AI KOLF21J CRISPRi Gene Perturbation Atlas

tweety family member 1. This gene encodes a member of the tweety family of proteins. Members of this family function as chloride anion channels. The encoded protein functions as a calcium(2+)-independent, volume-sensitive large conductance chloride(-) channel. Three transcript variants encoding distinct isoforms have been identified for this gene. [provided by RefSeq, Jan 2011] (NCBI Entrez Gene Database, 57348)

Set type: gene perturbation
Association: gene-gene perturbation associations by differential expression of gene A following perturbation of gene B
Measurement: gene expression by RNA-seq

Increased expression (205):
LRRC25, TP63, NRROS, GCSAML, FCMR, SPHKAP, ENTHD1, TMPRSS13, WFDC1, FSHR, BLNK, PRAP1, PLEK2, TMEM86A, SPI1, AQP3, GBX1, MYL5, TMPRSS11A, PCDHGA11, CSNK2A3, KCNK9, ISM2, NANOS3, PTTG2,
CYP2E1, CD14, ZNF492, HEATR9, NRN1, GJA3, SACK1A, FAM90A26, DNAJC5B, NR1H4, TMEM176B, TNFRSF6B, RGPD4, SLC28A3, MAGED4, LGI1, MUC22, JCHAIN, CEP55, RSPH1, OR2AJ1, ZNF556, OTUD6A, TNFSF15, OR10A2,
SKOR2, PAX2, UFC1, LILRB3, CCL3L3, GPR26, GRP, ATP13A4, LY6S-AS1, LINGO4, PROP1, RHCE, KRT81, PDC, APOBEC3H, NUTF2, FOXC1, MYPN, GBP1, LOC124906892, TMA7B, CCDC197, GARIN6, CFAP91, CCDC187,
ANKRD40CL, GUCY1B1, CPHXL2, LOC112694756, ARMC8, XKR3, SPATA25, PIWIL3, ZAN, BCL10, OR2A12, ULBP1, OLAH, TFPI, PCDHA7, OR5H2, EXOC3L1, TSPO2, FAM228A, RNF183, DYNAP, HNF1A, PCDHGC5, WNT9B, OR2D3,
C7orf57, PGLYRP2, LIPJ, KLK11, KLHL6, YWHAG, B4GALNT2, ERICH3, HAMP, FNDC9, FBXO39, NTN5, ZHX3, KRT17, CDH17, LY9, MAGEB17, NOBOX, OPRK1, PSG8, KCNS1, ITGAL, SLC22A24, CDRT15L2, HOPX,
PPP1R14C, KCNN4, WNT7A, ENTPD2, ODF1, LENEP, NPHS2, HPD, ADAM7, BPIFB4, DGCR6, DAPK3, AQP8, ANKRD33, DCT, ACKR4, RAB7B, AOC1, ASCL5, SPDEF, PODN, SMCO1, CNR2, PPP1R27, ZBTB7C,
GJC2, CLCF1, GOLGA8H, GOLGA8N, SLC22A7, PRR29, SPACA5, MMEL1, PPP1R3G, ACKR1, CARD9, PLGLB1, POU3F3, FITM1, GH1, CSNK1A1L, LRRC74A, ESPNL, TRPM2, LAMB4, SNTN, GRAPL, HTR4, CCNO, PADI6,
REM2, THEMIS2, TAF1A, U2SURP, SNCA, LRRK1, MED31, LARP1, PLA2G15, HERC5, LRRIQ4, CXCR2, AK4, CZIB, TASOR, TUSC2, IFT25, NR3C1, POMGNT2, UQCR10, CCNA2, CAV3, SSU72, AKAP7, KANK2,
TSPYL1, CHD6, HSD17B7, USP49, DOHH

Decreased expression (103):
TINCR, GABRQ, TYMP, ALK, PARVG, CDC42EP1, CDK19, CNNM1, KPNA7, MGARP, PAX3, RS1, TMEM100, APEX2, FAM156A, ABCG4, MKI67, CLEC19A, CR2, SLC39A4, DENND6B, DNAJA4, MYL7, MED6, GFOD1,
PKP3, H4C12, UBE2L5, ENTREP3, CCN5, RAG1, ANO3, ALOX5, HSH2D, CSAG3, CYP3A7, TMEM229A, A4GALT, ADRB2, NDST3, PKP1, SHLD3, NRG2, ABCA13, SKAP1, NPPA, TFG, ZDHHC11B, DNAH12, MAN2A2,
ZNF541, CEND1, PKHD1L1, UBE3A, SPINK9, CTSO, CCP110, ZNF831, SLCO1C1, ADRA1A, TMEM88, FAN1, ICAM4, SMIM1, GCNT3, DCAF11, ITGA5, ALPK1, ILF3, ZFP30, MADD, F13A1, ZCCHC3, CNP, SARS2,
BEST4, TNNT2, PCID2, SP110, C19orf85, ABCA12, MAF1, PEX5, ABI3, PLEKHA7, MED13, TNNC2, WDR24, TANGO2, SP140L, ZNF70, LMO2, ALPL, TNMD, TTYH1, DZANK1, MCFD2, NUMBL, PRKRIP1, R3HCC1,
SPAG16, DTX1, PIP5K1A
